Organism: Homo sapiens
Source: Harmonizome dataset NIBR DRUG-seq U2OS MoA Box Gene Expression Profiles
Set type: drug perturbation
Association: gene-drug perturbation associations by differential expression of gene following drug perturbation
Measurement: gene expression by RNA-seq

Increased expression (7):
PPDPF, CDC20, RPL31, URGCP-MRPS24, MRPL13, RHOG, SURF1

Decreased expression (7):
- CABIN1 (calcineurin binding protein 1)
- GLRX5 (glutaredoxin 5)
- MTG2 (mitochondrial ribosome associated GTPase 2)
- TMED3 (transmembrane p24 trafficking protein 3)
- RAD54L2 (RAD54 like 2)
- RAB8B (RAB8B, member RAS oncogene family)
- MOGAT1 (monoacylglycerol O-acyltransferase 1)

Gene list: AC-91-WE67_0.1uM
Dose=0.1uM, Acetovanillone, NADPH Oxidase Inhibitors targeting NOX3, NOX1 (Novartis, 2214)
Link: https://pubchem.ncbi.nlm.nih.gov/compound/2214
